# BA-04-IG64_0.1uM

Organism: Homo sapiens
Source: Harmonizome dataset NIBR DRUG-seq U2OS MoA Box Gene Expression Profiles
Set type: drug perturbation
Association: gene-drug perturbation associations by differential expression of gene following drug perturbation
Measurement: gene expression by RNA-seq

Dose=0.1uM, 2-{[1-(2-Mercapto-3-methyl-butyrylamino)-cyclopentanecarbonyl]-amino}-3-(4-pyrimidin-5-yl-phenyl)-propionic acid, Endothelin-Converting Enzyme (ECE) Inhibitors targeting ECE1, ECE2 (Novartis, 44334333)

Increased expression (2):
- TMPRSS9 (transmembrane serine protease 9)
- RHOG (ras homolog family member G)

Link: https://pubchem.ncbi.nlm.nih.gov/compound/44334333
